Gene list: BRD-K01436366_-666_HEPG2_6.0_h_10.0_um
Species: Homo sapiens
Database: Harmonizome dataset LINCS L1000 CMAP Signatures of Differentially Expressed Genes for Small Molecules
Set type: small molecule perturbation
Association: gene-small molecule associations by differential expression of gene following small molecule perturbation
Measurement: gene expression by L1000 assay

Increased expression (44):
HK1, LAMP2, SERPINA5, PSAP, TST, TIPARP, CNTNAP2, SCGB2A2, ACAA1, CYB5R1, S100A8, IDI1, STXBP1, NMU, CD24, KRT7, NSDHL, SERPINA3, SGK1, HMGCS1, DNAJC6, KLK6, NEBL, 1060P11.3, ALOX15B,
RYBP, CX3CR1, PAPSS2, SLC1A1, H2BC12, CYP51A1, OGA, MAP7, H2BC12L, COL11A1, HMGCR, CALM1, S100A9, TMEM165, CCNG2, APLP2, YPEL5, CEP15, CHI3L1

Decreased expression (34):
ACTN1 ATF3 CASP7 CCDC86 CD44 COL6A2 COL6A3 CP F3 FCGBP FHL2 FOSL1 HEY1 HOXB7 HSPD1 ID1 LAMC1 MECOM MSX1 NMI PHLDA1 PRAME PSMB8 PTGS1 REG1A
RPIA RRP12 S100P SORBS3 SPATS2L SPINK1 SRC UBE2E3 ZIC1
